Gene list: Clofarabine_A-172
Species: Homo sapiens
Database: Harmonizome dataset Tahoe Therapeutics Tahoe 100M Perturbation Atlas
Description: Clofarabine perturbation in A-172 cell line (Tahoe Therapeutics)
Set type: drug perturbation
Association: gene-drug perturbation associations by differential expression of gene following drug perturbation
Measurement: gene expression by RNA-seq

Increased expression (100):
KCNMA1, DCBLD2, TRIO, BHLHE40, FBN1, SEPTIN9, PRELID2, NAV2, GPC6, FLNB, HNRNPA2B1, PTMA, FNDC3B, MYH9, GBE1, RPL37A, BNIP3L, HIVEP2, SBF2, RPS6, RPS3, SLC22A23, FBXL7, ATP13A3, TAPBP,
TNIP1, FNIP1, SPTBN1, PSD3, LUC7L3, DSCAM, HNRNPH1, NFE2L1, ANO6, MSN, ANKRD36, SDK1, RPS12, MYL6, CYLD, AFF3, HDAC9, POTEF, SHB, FAM219A, SOD2, ABCA1, AKT3, AUTS2, ARRDC3,
ANKRD10, FRMD5, VOPP1, NPM1, MDM2, FAM107B, ATXN1, DTNA, FSD1L, NHS, VPS13C, RNF145, APBB2, ADAM19, VPS13B, HNRNPDL, RPS8, AFDN, SRRM2, HNRNPU, AKAP13, UBE2E2, FOSL1, SP3, RPS23,
ZNRF1, TMF1, SMG1, RAD51B, RPL31, STK10, HUWE1, DST, SQSTM1, MTSS1, RPS19, HSPA8, EEF1A1, NGLY1, OGA, NAV1, AMPD3, FMNL2, ITGA2, YEATS2, RHOBTB3, RPS17, ADAM17, SFTPA2, MYOF

Decreased expression (100):
IGFBP3, VIM, GAPDH, HSPA5, LOX, TMSB10, HSP90B1, FN1, S100A10, ADAMTS6, S100A6, ABI3BP, CSTB, ANXA2, ZC3HAV1, MAP1B, CANX, THBS2, RSAD2, SLC38A1, AKAP12, KCNQ5, COL8A1, NDRG1, MARCKS,
CALR, CDH13, PODXL, SAMD9, HLA-B, IFIT2, RIGI, CAVIN1, UBC, IFIT3, LMNA, PDIA3, IFI16, AHNAK, TAGLN2, TPM4, PRSS23, ABL2, MYADM, S100A4, COL5A1, MT1X, PKM, BSG, RRBP1,
HLA-C, SH3KBP1, SORBS2, COPA, P4HA2, LDHA, IL7R, IQGAP1, COL5A2, AFF4, RAI1, LRRC17, CACNA2D3, LOC112694756, SPARC, LMAN1, ZNF207, DCLK2, IFITM3, CKAP4, B2M, SP100, FLT1, NUCKS1, ERO1A,
GNAS, MX2, ARF1, TMSB4X, HILPDA, GARS1, FBXO11, GNB1, SEPTIN7, SMC4, OASL, PLXNA2, ITGA3, VDAC1, FNDC3A, GFPT1, IFIH1, IFITM1, SUCNR1, ACBD3, DLG1, EGFR, SH3BP5, CALM2, CCND1
